Organism: Rattus norvegicus
Source: Enrichr library DrugMatrix
Set type: genes differentially expressed in rat or human cells and tissues after a compound
Resource: https://ntp.niehs.nih.gov/drugmatrix/

Up-regulated or higher (267):
Abi3bp Acaa2 Add3 Adgre5 Adora3 Adprs Adsl Aif1 Akap17a Amfr Ankrd13c Ap2m1 Arf4 Arhgdib Arhgef3 Arl5c Arl8b Arrb2 Atg12 Atp13a1 Atp2b1 Atp5f1a Banf1 Bcap31 Bpgm
Bri3 Bzw2 Capn15 Cblb Ccl6 Ccnt2 Cd2bp2 Cd37 Cd53 Cd74 Cdh1 Cdk11bl1 Cdk19 Cdv3l1 Cfl1 Chmp5 Chst10 Churc1 Cib1 Cic Clec4a3 Clps Clta Clu Cndp1
Cnn2 Cnp Cotl1 Cp Cpa1 Cr1l Ctsh Cxxc5 Dalrd3 Dapk1 Ddx27 Ddx54 Ddx6 Dhrs1 Diaph1 Dync1i2 Dyrk2 Ece1 Eef1b2 Eef1g Eef2 Ehd2 Eif3h Enc1 Etnk1
Faap24 Fabp4 Fam120a Fam193b Fbl Fcmr Fermt3 Fgl2 Fmnl3 Fth1 Galnt2 Gda Glb1 Glod5 Glul Gmfg Gnb1 Gpsm3 Grn Gstt3 Hexa Hip1 Hmga2 Hmgn1 Hnrnpk
Hnrnpm Hrg Ibsp Id2 Ifngr1 Il16 Inhbe Ip6k1 Irf2bpl Irf7 Jak3 Jchain Jmjd1c Kank1 Laptm5 Lcp1 Lcp2 LOC100910973 LOC120101643 Lrg1 Lsp1 Lyl1 Mag Man1c1 Map2k1
Marcks Med1 Med20 Mfge8 Mgat3 Mgp Mmp2 Mrfap1 Mrpl43 Msl2 Msln Mxd4 Mycbp2 Myo9b Ncoa1 Ndufb8 Nek9 Nlgn2 Nme2 Nop53 Notch2 Npc2 Nptxr Npy Nsun2
Nufip1 Oas1k Os9 Pabir1 Park7 Pecr Pik3cd Pitpnb Pklr Plcg1 Pon2 Popdc2 Ppp2cb Ppp3r1 Ppp4r3a Prelid1 Prph Prr13 Psmb4 Psme2 Ptcd3 Ptpn11 Ptpn18 Ptpn6 Ptprj
Pts Rai14 Rassf5 Rbbp6 Rbbp7 Rbis Rbm39 Rcor1 Rere Rfc1 Rilpl2 Rnase4 Rnasel Rnaset2 Rnf10 Rpl21 Rpl23 Rpl29 Rpl32 Rpl35a Rpl6 Rps11 Rps20 Rps3a Rps5
Rps6 Rps7-ps20 Rps8 Rsad2 Rsrc2 RT1-DMb Rtl8a Runx1 Scn4a Selenoh Septin4 Septin9 Sert1 Sh3bgrl3 Slc39a10 Slc40a1 Slco2b1 Slpi Smad5 Smap2 Snn Snrpel1 Snx5 Son Sp110
Sparc Spop Src Stard7 Stk10 Stk38 Sult1a1 Sumo3 Syvn1 Tacr1 Tagln2 Tcf4 Tcf7 Tgoln2 Thap3 Tln1 Tmem176a Tmem204 Tmem43 Tns1 Tpm2 Tsc22d4 Txnip Ubl3 Uhrf2
Uqcrh Use1 Vegfa Vil1 Vim Vps72 Wbp1l Wdr1 Wipf1 Wsb2 Ybx3 Zc3h15-ps3 Zdhhc20 Zfp219 Zfp36l1 Zfx Zup1

Down-regulated or lower (333):
Nek7, Atosb, Rb1, Calm3, Rpl10, Rgs19, Psmb3, Atp5mc3, Prkag1, Tspan8, RGD1561181, Kgd4, Mrpl9, Rpl39, Sp140, Itm2c, Hikeshi, Psmc1, Fnbp4, Eif2s1, G0s2, Atp6v1c1, Pcna, Ppp3ca, Sar1b,
Rhoa, Rrp7a, Pole4, Acp5, Srd5a3, Dlgap5, Xpo7, Rnh1, Irf5, Zfyve21, Mybl2, Yipf5, Sod1, Psmc2, Ctss, Mob2, S100a4, Atp5po, Mki67, Psma6, Tram1, Mpc1, Rps10, Timm23, Slc25a20,
Fam174a, Eif2s2, Serp1, Hprt1, Skap2, Cmpk1, Tmcc2, Arl6ip5, Gclm, Eef1e1, Pmp22, Ccna2, Urod, LOC641523, Tpd52l2, Pilrb2l2, Slc25a3, Mrpl14, Mrpl53, Tmem80, Pdia4, Katnbl1, Ifrd2, Psma4, Gata1,
Hemgn, Npm1, Ncaph2, Kel, Rpsa, Minpp1, Ucp2, Bloc1s2, Shmt2, Cyb5a, Actl6a, Smim14, Irf1, Hacd2, Gtpbp2, Kifc1, Tmed2, Spc25, Cks2, Rps15, Mpst, Tfdp1, Psmd5, Kansl2, Prdx1,
Tubb4b, C18h18orf32, Pdcd6ip, Bcas2, Mrpl17, Sec22b, Incenp, Gtf2b, Fcna, Mcm4, Psme1, Pttg1ip, Ldhal1, Srsf5, Rnf5, Bckdk, Mkrn1, Wdr45, Ca2, Cpt1a, Psmb9, Tyms, Idh3g, Racgap1, Atp1b3,
Golga7, Asns, Uso1, Pola2, Pdia3, Anp32e, Atp5pb, Abcb10, Kcnn4, Hspe1, Sdhb, Lbr, Akr1b1, Eif4e2, Pnrc2, Gadd45a, Mmp14, Alad, Cdc42, Rhog, LOC100912041, Ldha, Vps29, Parl, Nup35,
H2ax, Pnrc1, Prps1, Pfdn5, Plac8, Cd63, Pnp, Urah, Apeh, Rab11b, Rmdn3, Rexo2, Dut, Taldo1, Ypel3, Prdx4, Srsf11, Bcl2l13, Pck2, Cops9, Mrps7, Cnot8, Rpl10a, Ciao2a, Bnip3l,
Ggh, Hk1, Tgfbr1, Fam117a, Cox5a, Plrg1, Rheb, Psma1, Ndufs7, Nup153, Slc16a1, Crlf3, Gypc, Spc24, Trir, Prdx2, Rps17, Smox, Kat2b, Anxa1, Calm2, Dctpp1, Emb, Selenof, RGD1564906,
Psmb7, Rpl13a, Slc7a7, Cdc45, Cxcl12, Selenow, Selenop, Ndel1, Tmem14c, Alas2, Rraga, Comt, Sec11a, Ptpro, Lig1, Ppp1cc, Nxt1, Pef1, Tmem223, S100a9, Phb2, Cd36, RT1-Da, Psmd11, Ube2b,
Hnrnpa1, Lamp2, Psmb10, Ifit1, Atad2, Ctbp1, Hmgb2, Lamtor1, Isca1, Tyrobp, Hadhb, Hipk1, Tmem97, Bola3, C1qc, Prc1, Psmc5, Odc1, Psmd6, Dek, Cycs, Cox7b, Kmt5a, Cdr2, Rfc3,
Maf1, Sub1, Babam2, Fn3k, Tuba1b, Sdf2l1, Arf5, Rack1, Csrp1, Polr2g, Kmt5c, Vps51, Ssna1, Sft2d1, Ctcf, Tubb5, Tpm4, Slc48a1, Cdca8, Snx3, Atp5f1d, Rnf19a, Hmbs, Cdkn2c, Dhrs11,
Nudt21, Stmp1, Rmnd5a, Tspan3, Eln, Cmpk2, Ciapin1, Hspa8, Clns1a, P4hb, Trak2, Hmox1, Dstn, RGD1565157, Fcgr1a, Timm13, Wbp2, Ypel4, Ctsc, Gins1, Canx, Top1, Tfrc, Nubp1, Stradb,
Haus4, Cd48, C1h11orf58, Slc3a2, Ckap5, Gdi2, Kansl1l, Scoc, Nedd8, Fech, Tdp1, Tbca, Swi5, Cstb, Dnajc24, Ly86, Tmem50a, Ssr2, Nap1l4, Atp5mc2, Cdk1, Mdc1, Hnrnpf, Rrm1, Kcna2,
Adra1b, Uqcrc2, Srgn, Tmem256, Nedd4, Khk, Cxhxorf38, Cpeb4

Gene list: Carmustine-4 mg/kg in Corn Oil-Rat-Spleen-3d
